# TMEM81

Organism: Homo sapiens
Source: Enrichr library LINCS L1000 CRISPR KO Consensus Sigs
Set type: genes differentially expressed after knockdown, knockout, mutation or overexpression of the named gene
Resource: https://maayanlab.cloud/sigcom-lincs/#/Download

Up-regulated or higher (241):
ABLIM1, ACKR3, ACTN4, ADARB1, ADM, AKR1C2, ANGPT1, ANKRD12, ANXA3, AQP3, ARHGEF12, ARMCX3, ARNT2, ASAP1, ASS1, ATP2B2, ATP6V1G1, AUTS2, BASP1, BCL3, BRD4, BTBD3, C4BPA, CA12, CACNA1A,
CADM1, CAMP, CBX1, CCDC86, CCDC88A, CCNG2, CCNL1, CD55, CD63, CD83, CDA, CDH3, CDK17, CEACAM1, CEACAM6, CHGB, CHN1, CITED2, CNTNAP2, CREM, CRISP3, CRK, CST6, CTNND1, CTSA,
CTTN, CUL1, CUX1, CXADR, CXCL8, CYP4B1, DBI, DCLK1, DDIT3, DDX21, DENND1B, DLG1, DNAJA1, DNAJA3, DNMT3A, DOCK9, DPP3, DUSP10, DUSP2, DUSP5, EGFL6, EGR1, EIF4G1, EIF5, ELL2,
ELOB, EPAS1, EPB41L4B, EPS8, EYA1, EZR, F3, FABP4, FHL2, FNDC3B, FOSB, FRY, FTH1, GABRE, GADD45A, GALNT12, GAREM1, GGT1, GGTLC1, GNA11, GNAS, GPR87, GPRC5A, GRAMD2B, HK2,
HMOX1, HOPX, HSPA1A, HSPA4, HSPA5, HSPA9, HSPB8, HSPH1, ID2, IFI44L, IFNGR1, IGF2BP3, IGF2R, IKBKE, IL1RN, ISG15, ITGA6, JUNB, KLF6, KLF7, KLF9, KRT17, KRT19, KRT7, L1CAM,
LIMA1, LIMCH1, LITAF, LMO2, LOX, LRP8, MAB21L1, MAFG, MAGEA3, MAP7, MAPK6, MARK2, MECOM, MET, MGLL, MID1, MMP9, MPO, MS4A1, MYC, MYO1B, NBEA, NEFH, NFATC3, NFKBIA,
NUPR1, OSBPL10, OSMR, PAX5, PAX6, PDCD6, PEG10, PERP, PHACTR2, PLCB4, PLXNA1, PMP22, PNN, PPL, PROM1, PTK2, PTPN13, PUDP, PVALB, RAB9A, RBMS1, RELB, RGCC, RGS13, RGS16,
RHOBTB3, RIN2, RPS6KA5, RRAGC, RSRC2, RUNX3, S100A2, S100A8, S100A9, SCAF11, SCARB2, SCD5, SCGB1A1, SEMA3F, SERPINA3, SERPINB5, SFTPC, SGK1, SH3BP4, SHC1, SLC12A2, SLC1A3, SLC2A1, SLC34A2, SLC38A1,
SLC6A14, SLC75A1, SLCO3A1, SLPI, SMAD7, SNAP25, SNX11, SOCS1, SOX4, SPINK2, SRSF10, STAP1, STC2, STK39, STX3, SV2B, SWAP70, TACSTD2, TAF1D, TENT5A, TFRC, TGFBI, TGM2, THSD7A, TIMM22,
TIMP3, TNFSF10, TOX3, TP63, TRIB1, TRIM29, TSC22D2, TUBA4A, TXN, WASL, WSB1, ZBTB35, ZIC1, ZMYND8, ZNF281, ZYX

Down-regulated or lower (245):
ACAT1, ACSM3, ACTA1, ADA2, ADGRG6, AEBP1, AIDA, AKAP12, ALCAM, ALDH1A1, ALDOB, ALDOC, AMPD1, ANP32E, ANXA6, APOL3, APPL1, ARL3, ATP2A1, ATRAID, AURKB, BIRC5, BMI1, BUB3, C1R,
C1RL, C7, CA3, CASP10, CBS, CCN2, CCNF, CD8A, CDC20, CDCA3, CDCA4, CEP55, CHPT1, CKM, CLEC11A, CLIC5, CNN1, COQ8A, CPVL, CSRP3, CUEDC2, CX3CR1, CXCL12, CYBRD1, DALRD3,
DCXR, DDIT4, DES, DLGAP5, DNTT, DYRK4, ECI2, EEF1A2, EIF1AY, EIF5A, ELP5, ENO2, ENO3, ESD, F8, FABP1, FAH, FAM111A, FAM171A1, FBLN5, FCER1A, FGFR4, FHL1, FTO, GAS2,
GCA, GIMAP4, GIMAP6, GLOD4, GPX1, GRAMD1C, GREB1, GZMB, HADH, HAS2, HAX1, HBB, HELLS, HLA-DPB1, HMGB3, HMGN4, HMMR, HPF1, HSPA2, ICAM2, ID4, IFITM2, IGFBP2, IGFBP5, IGFBP6,
IL15, IMPDH2, INHBA, ITGA4, JCHAIN, KHK, KIF11, KLF10, KLHL41, LAGE3, LAPTM5, LCP1, LEF1, LMCD1, LSM2, MAMLD1, MB, MEF2C, MMP1, MMP3, MMRN1, MOK, MOXD1, MRPL23, MRPS16,
MYBL2, MYH10, MYH2, MYL1, MYL2, MYOM2, MYOT, MZB1, NAT1, NDC80, NDN, NEIL3, NELL2, NID1, NKG7, NPTX2, NPY1R, NRP1, NSG1, NSL1, NTS, NUCKS1, NUDT6, OIP5, OLFML3,
PAK1, PCM1, PCSK1N, PDCD4, PDGFRA, PDLIM3, PDZK1, PFKL, PLAC8, PLGRKT, PLK1, PLN, PLP1, POLE2, POLR2I, PPIB, PPP3CB, PRIM1, PRKCA, PRKCQ, PRKD1, PSIP1, PSMD13, PSPH, PSRC1,
PYCARD, RAB13, RASGRP1, RBP1, RCAN1, RCN1, RGS10, RLN1, RLN2, RNASE6, RNASEH2A, RNF144A, RPS5, RUBCNL, RUVBL1, SCG5, SCUBE2, SELENOW, SERPINB6, SIRT3, SKA1, SLAMF7, SLC35E2B, SLC39A4, SLC47A1,
SMCO4, SMPX, SNCA, SNX10, SORBS1, SORBS3, SPARC, SPC25, SRPX, STEAP1, SYNM, TARP, TCAP, TCF21, TFF1, THBS1, THYN1, TM9SF3, TMEM176A, TMEM176B, TMEM38B, TMPRSS3, TNNC1, TNNC2, TNNI1,
TNNT1, TOP2B, TPM2, TSPAN8, TSPYL5, TST, TTC19, TUBA1A, TXNIP, TYRP1, UBE2S, UQCRC1, USP7, VAMP5, VCAN, VPS72, WT1, ZDHHC4, ZNF274, ZSCAN18
